CC-15-TX17_0.01uM
Homo sapiens, Harmonizome dataset NIBR DRUG-seq U2OS MoA Box Gene Expression Profiles

Dose=0.01uM, Mecamylamine, Nicotinic Receptor Antagonists targeting CHRNA2, CHRNA3, CHRNA5, CHRNB4, CHRNB3, CHRNA6, CHRNA1, CHRNB1, CHRND, CHRNE, CHRNG, CHRNA9, CHRNA10 (Novartis, 4032)

Link: https://pubchem.ncbi.nlm.nih.gov/compound/4032
Set type: drug perturbation
Association: gene-drug perturbation associations by differential expression of gene following drug perturbation
Measurement: gene expression by RNA-seq

Decreased expression (2):
MARVELD1, GLI2
